Ranolazine_NCI-H23
Homo sapiens, Harmonizome dataset Tahoe Therapeutics Tahoe 100M Perturbation Atlas

Ranolazine perturbation in NCI-H23 cell line (Tahoe Therapeutics)

Set type: drug perturbation
Association: gene-drug perturbation associations by differential expression of gene following drug perturbation
Measurement: gene expression by RNA-seq

Increased expression (100):
TXNRD1 TFPI2 GRAMD1B KPNA4 RTN4 TRIO PABPC1 YBX3 KTN1 NIPBL ERRFI1 TOP2A SMC4 PHIP SLC4A7 ELL2 MARCHF4 CRIM1 CAPZA1 TPI1 RB1CC1 SMURF2 IGF2BP3 RNF145 SRGAP1
OGA ANKRD12 ANO6 SLC2A3 MKI67 PUM2 EIF1 MIS18BP1 KCMF1 RUSC2 TAS2R14 ZFR CTTNBP2NL YES1 PLCB4 CEP192 PHLDA1 PPP2R5E TMEM165 FBXO11 HSPD1 KLF7 SRPK1 GOLGA4 SEMA3C
SLC38A2 MORF4L2 ZFAND3 NAP1L1 ARID2 CCND2 RRM2 MNAT1 BBX SET ZFC3H1 PCBP2 RAD51B ADAM17 SMCHD1 ZNF292 RICTOR CSNK1A1 SGO2 RASAL2 BRWD1 USP9X DLGAP5 PPP1R12A HP1BP3
RASA2 RPLP0 TMEM41B RBM25 XPO1 NFE2L2 JMJD1C ZBTB20 ANP32E ZMYM2 EXOC6B SRPK2 PDS5A BZW1 CMSS1 PFDN2 IPO7 CBX3 PRKDC NPM1 UBR4 NUP153 IGF2BP1 GATAD2B ADAM9

Decreased expression (100):
GAPDH HSPA5 HSP90B1 PTMA EEF2 MCL1 TMSB10 ITPR2 SCD HLA-B CUX1 EGR1 HSP90AB1 IFI6 TPM4 AEBP2 INTS6 YBX1 CALR DNAJA1 TPT1 P4HB ATXN1 NDRG1 SHANK2
AFF3 NCOA7 POTEF RPS3 PRH1 FNDC3B RPL35A S100A10 LRRC23 SHC1 ACTG1 RPS2 YWHAB COPB2 VCL TPM3 ZSWIM6 TANC2 VIM HSPA9 WNT2B FTL TAPBP MEF2D HMGA2
IER3 BRD2 RYR3 RPL37A ARMH4 FOS JUN POLR2A STX8 RPS19 CACNA1A DIAPH2 LOC102724023 NEK10 HYOU1 RPS8 MCTP1 FTH1 GFPT1 COPA EEF1D PITPNC1 NTSR1 PPDPF VCP
TRIM59 BRD4 RCC1 RIMS2 RPL8 SFTPA2 FOSB FN1 LOXL2 HDLBP IFIH1 MACF1 AKAP9 DNAJC3 RPLP1 VEGFA MYOM1 CAVIN1 RPS27A RPL31 RPS10 PDIA3 PTPRN2 PARP14 SLC16A3
